HNMT
Homo sapiens, CM4AI KOLF21J CRISPRi Gene Perturbation Atlas, Harmonizome

Up-regulated genes (254):
A3GALT2, ACTA1, ADGRF5, ADH1A, AGTRAP, ALDH1A1, AMER2, ANO3, ANXA1, ARHGAP15, ARSF, ASB10, ASB9, ASPA, ATOX1, ATP13A5, ATP1A4, BATF2, BCR, BIRC3, BLM, BTC, BTG1, C16orf86, C19orf25,
C19orf67, C1orf105, C1QTNF12, C1QTNF9, C1QTNF9B, C8G, C9orf152, CALHM3, CARD18, CARD9, CARNS1, CCDC170, CCDC38, CD1C, CD37, CDH11, CDK20, CDKN2B, CEMP1, CFAP47, CFAP97D2, CGB7, CIBAR2, CIMAP1D, CKM,
CLCNKA, CLDN9, CLEC14A, CLEC18C, CLEC20A, CMTM5, CNGA4, CNGB1, COL19A1, COXFA4L2, CPA1, CPA2, CREB3L2, CSF1R, CSRP3, CST11, CSTF1, CSTL1, CXorf65, CXXC5, CYP2C8, CYP3A43, DMP1, DNAAF6, DNAH7,
DNAH8, DNAJB13, DOK2, EDN3, EPGN, EPPIN, ESPNL, ETV2, FNDC9, FOLR1, FOSB, FUT6, FXYD2, GAB2, GABRD, GALNTL5, GATA6, GBX2, GC, GFI1B, GJA3, GJB7, GLT1D1, GNPAT, GPAA1,
GPR83, GPRC5D, GRHL3, H3-5, HAGH, HBA2, HDAC4, HDGFL2, HSPB6, HTR1B, IGFL3, IL12B, IL17B, IRX4, ITGA8, KCNA2, KCNJ9, KCNK7, KCNRG, KLK13, KLRF1, KRT222, LAD1, LHX5, LIPN,
LORICRIN, LPAR5, LPCAT3, LRRC55, LYPD5, MAGEB17, MDFIC2, MGARP, MGAT4D, MINDY4B, MKRN1, MROH5, MS4A13, MS4A3, MUC17, MUC20, MYMK, NAP1L5, NCBP2, NCF1, NPIPB9, NPNT, NT5DC2, NT5DC4, NTN5,
NTRK1, NUGGC, NUPR1, NWD1, OASL, OAZ3, OR10G3, OR6F1, OR9Q1, PABIR1, PATE2, PAWR, PAX6, PCDHGB1, PCDHGC5, PDE6C, PKN3, PLA2G1B, PLA2G2A, PLIN1, PNMA6F, POU3F2, PRB2, PRG4, PRH2,
PRMT7, PRPH, PRRT1, PRSS21, PRSS41, PRSS54, PSAPL1, PSCA, PTGER1, PTGS1, PTGS2, QTGAL, RACGAP1, RASD1, RBM23, RGS11, SAPCD1, SAXO3, SEMA7A, SERHL2, SERPINB8, SGO2, SHISAL2A, SLC10A6, SLC15A5,
SLC22A16, SLC25A15, SLC30A4, SLC7A4, SOAT2, SORD, SPINK9, SPMAP1, SPMAP2L, SPNS1, SRPK2, SYCP2, SYCP3, TAPBPL, TCERG1L, TCF21, TEKT5, TEKTL1, TEX35, TEX36, TH, THSD8, TLK1, TLR1, TMEM128,
TMEM31, TMEM86B, TMPRSS11A, TMPRSS15, TNN, TOPAZ1, TREM2, TRIM7, TRMO, TRPC3, TTLL1, TXNDC8, UBA7, UBR3, UNC45B, WDR72, XCL1, YPEL4, ZC3H11C, ZCWPW1, ZMYM4, ZNF132, ZNF257, ZNF285, ZNF30,
ZNF467, ZNF496, ZNF567, ZNF705B
